Organism: Homo sapiens
Source: Enrichr library RNAseq Automatic GEO Signatures Human
Set type: genes differentially expressed between conditions of a GEO RNA-seq study

Up-regulated or higher (250):
ABHD3, ADRA1B, AEN, ALDH1A3, ALYREF, ARFGEF3, ARMCX5, ASAP2, ASF1B, ASS1, ATAD2, ATAD3A, ATAD3B, ATP10A, AURKB, B3GALT5, B4GALNT1, BLM, BRCA1, BRI3BP, CABP7, CCL2, CCND1, CCND3, CCNE2,
CDC25A, CDC45, CDC6, CDCA4, CDCA5, CDCA7, CDCA7L, CDK2, CDT1, CENPK, CENPO, CENPU, CHAF1A, CHAF1B, CHEK2, CHRNA1, CHST8, CIP2A, CKAP2L, CKS1B, CLSPN, CLU, CNIH3, COL1A2, CTPS1,
CYRIB, DDIAS, DDX39A, DHFR, DHRS13, DNA2, DONSON, DSCC1, DSN1, DTL, DTYMK, DUSP6, DUT, DYNC2I2, E2F1, E2F2, ELOVL6, EMB, ERRFI1, ESCO2, ETV1, ETV4, ETV5, EXO1, EXOC6,
EZH2, FABP5, FAM111B, FANCD2, FANCG, FANCI, FANCL, FAR2, FEN1, FGFR4, FIRRM, FKBP4, FOSL1, GADD45A, GADL1, GINS1, GINS2, GINS3, GJA1, GMNN, GNG11, GPD2, GPR3, H2AX, HAUS8,
HBA2, HELLS, HMGA1, HPDL, HPRT1, HSP90AA1, HSPA1B, HSPA4L, IER5, IFITM2, IL1RAP, ITGB3, ITGB3BP, ITPRIPL1, KCNH1, KCTD16, KIF15, KIF22, KIFC1, KMT5A, KRT17P4, KRT17P7, KRT80, LDHA, LGR5,
LHX2, LIG1, LRP8, LRRC4, LRRTM3, MAD2L1, MAP2K1, MAP3K7CL, MASTL, MCM10, MCM2, MCM3, MCM4, MCM5, MCM6, MCM7, MCM8, MELK, MME, MND1, MSH2, MSTN, MYEOV, NCAPG, NCAPH,
NEFH, NGFR, NOP56, NPAS2, NPY, NRAS, NTM, NUDC, NUP210, ORC1, OSBPL3, PASK, PCDH8, PCLAF, PCNA, PDE4B, PI15, PKMYT1, PLEKHD1, PLSCR1, PNP, POC1B, POLD1, POLD3, POLE2,
POP7, PRIM1, PRPS2, RAD54L, RANBP1, RBBP8, RFC3, RFC4, RFC5, RGS17, RMI2, RNF138, RP1-152L7.5, RP11-424C20.2, RRM1, RRM2, RUMY1, S100A16, SCHIP1, SCN9A, SDC1, SEMA4D, SHCBP1, SHMT1, SIX2,
SKA3, SLBP, SLC1A5, SLC25A10, SLC25A19, SLC26A4, SLC8A3, SLCO4A1, SMC4, SNTG1, SOX9, SPATA6, SPC24, SPOCK2, SPRY2, SPRY4, ST8SIA4, STAT5A, TDRD1, TEDC2, TFAP4, TFDP1, TFPI2, THBS2, TIMP3,
TIPIN, TK1, TLL2, TM4SF1, TMPO, TNFRSF1B, TOE1, TP73, TRABD2A, TRIP13, TUBA4A, TYMS, UBASH3B, UBE2S, UBE2T, UBR7, UHRF1, VRK1, WDHD1, WDR76, WNT5A, XRCC4, ZNF367, ZNF668, ZWINT

Down-regulated or lower (250):
ABAT, ABCG1, ABLIM3, ACTC1, ACTN2, ACVR2A, ADAMTS15, ADAMTS9, ADARB1, ADGRA1, AFAP1L1, AFAP1L2, ALDH1B1, ALDH6A1, AMOTL2, ANK2, ANKS6, ANTXR2, APOBEC2, ARMCX3, ARPP21, ATOH8, BCL7A, BDKRB1, BDKRB2,
BMF, BTG2, C14orf132, CACNA1S, CADM2, CALCOCO1, CALCRL, CAMK2A, CASP9, CASS4, CAV3, CCDC141, CCDC85A, CCNG2, CCR6, CDH11, CDK5R1, CDKN1A, CDO1, CHRNG, CHST11, CLCNKA, CLIP3, CLSTN2, COL14A1,
COL6A3, COL9A2, COX6A2, CPM, CTIF, CTSO, DACT3, DCLK1, DCX, DDIT4, DEPTOR, DGKD, DMPK, DYRK1B, EBF1, EFHD2, EGLN3, ELFN1, EPHA3, ERBB3, EYA2, EYA4, FAXDC2, FBXO10, FBXO32,
FILIP1, FOXC1, FRMD4B, GADD45G, GJD2, GLCCI1, GPNMB, GPRC5B, GRB10, GUCY1B1, HHATL, HJV, HOXB13, HRC, HS6ST1, HSPB3, HSPB7, INKA2, INPP4B, INPPL1, ITGB6, ITPK1, JAG1, KANK4, KCNF1,
KCNH2, KDM5B, KIAA1671, KLHL24, KLHL30, KLHL40, KLHL41, KREMEN1, KREMEN2, LARGE1, LGR4, LMOD3, LRRN1, LTBP1, LUM, MARK4, MEDAG, MEF2C, MICAL1, MOSPD1, MRAS, MVB12B, MXD4, MYCL, MYL1,
MYLK4, MYMK, MYO1D, MYO7A, MYOG, MYOM3, NCS1, NEURL1, NNAT, OLFM2, OLFML2A, OLFML2B, PALMD, PARM1, PBX1, PDE3A, PDE4DIP, PDGFA, PDGFC, PDLIM3, PDLIM4, PDZRN3, PGM5, PINK1, PITX2,
PLD3, PLEKHA4, PLPPR4, PLS3, PLXNC1, PNRC1, POFUT2, PPARGC1A, PPM1H, PPM1L, PPP1R3B, PPP1R3C, PRAG1, PRICKLE1, PTGDS, PTGFR, RAB30, RAB5B, RALGPS2, RASSF4, RBM24, RGR, RHOB, RHOBTB1, RHOQ,
RIMS4, RP11-1275J23.3, RUSC2, RXRG, SAMD11, SCN3B, SENP2, SEPTIN4, SH3BP4, SHD, SIRT2, SLC12A7, SLC16A2, SLC24A3, SLC2A12, SLC2A3P1, SLC44A3, SLC44A3-AS1, SLFN5, SMAD9, SMYD1, SNAI1, SOWAHA, SOX4, SPG21,
SPOPL, SRL, SRPK3, ST6GAL2, STARD13, STON1, SULF2, SUSD6, SVIL, SYN2, SYNC, SYNPO, SYNPO2L, SYT6, TBX2, THBD, TMCC2, TMCC3, TMEM38A, TMEM63C, TMEM86A, TMOD1, TNFSF4, TNNT2, TP53INP1,
TRAF6, TRIM45, TRIM63, TSPAN33, TTC17, UBE2H, UNC45B, USO1, UTS2R, VASH2, VCAM1, VPS39, WI2-1896O14.1, WNT5B, WNT9A, YPEL5, ZBTB18, ZDHHC22, ZEB2, ZFYVE1, ZNF160, ZNF385A, ZNF436, ZNF556, ZSWIM6

Set: Nras Embryonal Rhabdomyosarcoma Erms GSE118939 1
Study: GSE118939
